Gene set: SP2
Species: Homo sapiens
Database: Harmonizome dataset CM4AI KOLF21J CRISPRi Gene Perturbation Atlas
Description: Sp2 transcription factor. This gene encodes a member of the Sp subfamily of Sp/XKLF transcription factors. Sp family proteins are sequence-specific DNA-binding proteins characterized by an amino-terminal trans-activation domain and three carboxy-terminal zinc finger motifs. This protein contains the least conserved DNA-binding domain within the Sp subfamily of proteins, and its DNA sequence specificity differs from the other Sp proteins. It localizes primarily within subnuclear foci associated with the nuclear matrix, and can activate or in some cases repress expression from different promoters. [provided by RefSeq, Jul 2008] (NCBI Entrez Gene Database, 6668)
Set type: gene perturbation
Association: gene-gene perturbation associations by differential expression of gene A following perturbation of gene B
Measurement: gene expression by RNA-seq

Increased expression (237):
RANBP3L, CPED1, ISM2, NTSR2, PPBP, PLN, DLX5, CA7, POU3F2, GABRA1, HEATR9, KCNJ8, AMIGO1, SIX6, EBF2, IRF2-DT, SLC5A4, MYO7B, CFAP206, IL10RA, PHF24, MAP3K7CL, SOX14, PAX8, DGAT2L6,
NCF1, CRB1, HTR5A, THPO, TMEM120B, CD1C, FAM167A, MS4A4A, SLC46A3, CARD18, GRXCR2, C1orf146, MS4A18, RHCG, ARPP21, CRX, CX3CR1, DLL4, SPINK13, TREML2, GNAT3, PTGER1, PTGER2, RRAD, APLN,
TRDN, CEP295NL, ASB18, CA6, BRINP2, STRA8, TNFRSF9, ITIH6, ASB15, ADAMTSL4-AS2, TRPC5, ADGRG3, SIM1, SPATA25, SPATA22, GATA5, GPM6A, SLC22A8, HAL, CAPN9, AVPR1B, LRRC8C-DT, DEFB109B, LOC124902436, MEIOSIN,
DUSP29, ELOA2, TMEM275, HAO2, OTOF, FRK, BLNK, UTS2, FAM240A, NKX2-6, ATP13A5, DPF3, HBA2, SIX2, UNC93A, CST11, ENPP6, GGT5, IFIT2, PGLYRP1, CELA2A, EXOC3L1, PIWIL4, PGC, OR11A1,
ACP5, TMCO2, IRF7, TNFRSF13B, SLC22A6, CCDC152, SLC38A3, TMIGD2, LPAR5, CYP1A1, SPATA9, PXT1, WFDC10A, LHX8, GFY, LRRC38, WFDC5, PTPN7, NNMT, OR10G3, HSPB9, CCL24, ARL13A, NTN5, MR1,
PCDHGB1, VAV1, CST9, CHRNA6, HS3ST1, KRT16, NR5A1, OTOP3, GPR62, OR8H1, ONECUT1, IL26, OTP, TPH1, DHRS9, SMCO3, FITM1, LY6G6C, CCDC87, SH2D4B, IL11, ART1, ITGAL, CHST5, HUS1B,
EVPLL, RASGRF1, NR2F2, GRM2, HOPX, FAM151A, TAS2R46, ANGPTL5, LAIR1, MMP10, C8orf89, TMEM213, IL33, FOXG1, ASCL2, SLC6A13, WNT4, AREG, C16orf54, IMPA2, MAP3K20, APOA1, MIXL1, OXTR, CHODL,
RRAGC, TCTN3, ANAPC15, KLC4, MRPL43, SRP9, TMEM178B, TUSC1, TJP1, TMSB4X, FBLN1, ASB13, OPTN, CCDC174, OVCH1, TMEM204, GRIN1, CASP9, ETV4, HEATR4, PSTPIP2, JAK2, CRABP1, SECISBP2, PGBD2,
RINL, ABHD18, ANXA2, KRT7, PDLIM3, ZNF594, DCXR, ENC1, FGD1, TESMIN, MRPS15, PARVA, TM9SF1, REEP5, VKORC1L1, SKIDA1, OSTC, GFOD2, EDIL3, RDX, TMEM167A, SWSAP1, ATP23, SKIC8, VARS1,
GNGT1, RHBDL2, CGRRF1, HMG20A, COPS5, TNFRSF21, GAMT, HSDL2, CDC26, UBA1, ICOSLG, TOM1L1

Decreased expression (115):
HLA-DQB1, NCDN, ZNF222, C1QTNF2, TDRKH, ABCB6, ZNF527, CHP1, TMEM81, SKA2, STRBP, DESI1, ERICH6B, PTPRQ, KLHL34, SIX1, RAMP3, MT1M, ADH1A, PNLDC1, SLC23A1, AHSA1, CCDC38, CPZ, KMO,
KCNJ11, ADAT3, GOLGA6L4, HSD17B2, LY6L, STYXL2, BCL2L10, LHX2, NOTCH4, RELN, TMPRSS7, NRIP2, PCP4L1, LOC124900192, S100B, ISL2, COX6A2, LRRC26, EEF1AKMT3, ZBBX, CFAP53, C11orf52, RAVER2, BCL2, ENDOD1,
RNF185, PCDHB3, SRC, COX6A1, ARMCX6, FAM43A, TULP2, NTF4, AQP5, AP2A1, DPM3, FBXL6, MTMR6, RABEP2, CNTN1, ITFG2, TAS2R4, SP2, TBC1D19, CCDC8, SLC25A21, B2M, EIF3H, KIF3A, MINDY4,
NTN1, CYP4V2, IPO8, DISP3, CUL9, SFPQ, MRPS34, FAM221A, CRCP, TRAF6, TCEANC, DRC3, ITLN2, CAPN11, GARIN2, LXN, GPATCH2, CBX7, NBPF15, UNC5B, SLC66A1, CHRNB1, THEM4, SYCP2L, MIB1,
RRN3, NUP205, OGT, ME2, NR2C2AP, TMEFF1, EDRF1, COMMD10, ZNF141, GNL2, EPHA6, MFAP3, NUDT6, UXS1, TOMM34
